Organism: Homo sapiens
Source: Harmonizome dataset CM4AI KOLF21J CRISPRi Gene Perturbation Atlas
Set type: gene perturbation
Association: gene-gene perturbation associations by differential expression of gene A following perturbation of gene B
Measurement: gene expression by RNA-seq

Increased expression (270):
LIPH, CXCR2, QRFP, DGAT2L6, WNT16, MIA, GRIA2, KLRF1, MANSC4, CEP295NL, NIPAL4, CYP2C9, WNT9B, CCR3, SERPINA5, ARR3, ACKR2, LORICRIN, INSL6, SERTM2, GUCY1A1, CFAP97D2, PRDM1, FABP1, FPR2,
CD163, MGAM2, PRKAG3, ACR, FABP9, GPR101, NYAP2, CD6, LAPTM5, TPBGL, SERPINA12, HEATR9, ANKRD22, NXPH4, SPDEF, ZNF662, RIMBP2, UBA7, SPP2, ASGR2, PARP10, S100A3, FOXJ3, SPINK13, KRT72,
BHMT2, GRIN2C, MROH2B, TDRD9, ADTRP, PAX8, SLC16A8, FAM90A1, PLCH2, NFAM1, GYPA, GPR21, ZNF556, GNAT3, SLC39A12, CIMIP2B, SIM1, KRT80, SPATA31G1, TMPRSS3, MYPN, LY6K, UGT2B4, ATP4B, HTR3C,
GATA6, LTB4R2, LINGO4, SPDYE8, DEFB109B, SPAAR, H2AC1, CCDC198, CCN6, SLURP2, SMIM33, PCDHGA9, GBP6, PARVG, CLEC6A, LTK, CYP3A4, OLAH, C3orf80, HPR, DAO, TNFRSF14, CLDN9, PTPRH, PRB4,
OR2A1, LRIT3, DNASE2B, LRRC73, FRK, PGA5, ALG10B, TSPO2, CCR7, CDK5R2, CNOT2, IFNL3, TPTE, ELAVL4, CARNS1, PLA2G4D, MORC1, GSC2, ITGBL1, ZNF132, HMGB4, PLSCR5, CSF1R, EXTL1, RBBP8NL,
SMYD1, NUTM2D, ADIRF, ABCA12, FAM25G, TBC1D26, ACSM4, POU4F1, CEACAM16, SLC25A34, CYSLTR2, SALL4, DUOX2, CCL17, CLEC18C, COMP, KLK12, IGF2, MUC7, HK3, FCRL6, PRSS38, PCDHGA2, PCDHGA7, BPI,
TCAP, TBC1D10C, WFDC9, SERINC4, KCNF1, MAB21L2, COX6A2, ENTPD8, PRSS33, SLITRK6, KRTAP4-9, NNMT, PADI1, EDN2, CEACAM20, GCSAML, ITGAM, AOC1, NLRP9, C1orf185, OR52N2, BTG4, NRG2, IRX5, ABRA,
WFDC11, MEIG1, PTPN7, SMCO1, GH1, RNF170, TDO2, VTCN1, PIK3C2G, KCNJ15, TMEM132E, IL18R1, GMPR, MMP14, C17orf113, SERPINB4, C4orf36, TEX264, SLC43A2, SLC1A6, ATXN7L1, CAB39L, ATG2A, ZNF415, LENG9,
PDP1, SMYD3, USP34, CYP2U1, DCBLD1, CHST10, RPSA, YPEL4, LIPG, PARD6B, DYNLT3, ZBTB24, FAM53C, BEND7, ARF4, NRCAM, ITIH2, LONP1, MPP4, RGS22, LINGO2, FNDC10, SUPT5H, TMSB15C, CRYGB,
BHLHE41, ETS2, ATF5, KATNIP, CASQ1, GNLY, PRR18, TNFRSF18, ZNF497, INTS4, PTPRR, HEXA, ADAMTS5, SPATA33, PGPEP1, DCLRE1B, EMC2, EMC6, MRNIP, PRR3, PDIA5, BRCA2, INSR, PRELID3B, PAN3,
TMEM42, RAPGEF5, SELENON, NEO1, IREB2, STIL, CLDN7, SHISA9, ACSL3, SCAF11, KLC4, PLIN2, ALDH16A1, ORC4, SLC18A2, TMEM70, DUSP1, ASF1A, CTDSP2, EPM2AIP1

Decreased expression (113):
- CYP2F1 (cytochrome P450 family 2 subfamily F member 1)
- TEKT3 (tektin 3)
- ADRA2A (adrenoceptor alpha 2A)
- TGM2 (transglutaminase 2)
- ELF4 (E74 like ETS transcription factor 4)
- PSCA (prostate stem cell antigen)
- MOGAT3 (monoacylglycerol O-acyltransferase 3)
- GNAT2 (G protein subunit alpha transducin 2)
- CXCL6 (C-X-C motif chemokine ligand 6)
- SLC23A3 (solute carrier family 23 member 3)
- BDKRB2 (bradykinin receptor B2)
- HEPHL1 (hephaestin like 1)
- CDK14 (cyclin dependent kinase 14)
- SP8 (Sp8 transcription factor)
- ZNF761 (zinc finger protein 761)
- PLA2G10 (phospholipase A2 group X)
- ST18 (ST18 C2H2C-type zinc finger transcription factor)
- ANKRD7 (ankyrin repeat domain 7)
- BMP8B (bone morphogenetic protein 8b)
- PCDHGB3 (protocadherin gamma subfamily B, 3)
- GC (GC vitamin D binding protein)
- ABCB11 (ATP binding cassette subfamily B member 11)
- OOSP1 (oocyte secreted protein 1)
- SBSN (suprabasin)
- ACP4 (acid phosphatase 4)
- OR2AT4 (olfactory receptor family 2 subfamily AT member 4)
- ANXA13 (annexin A13)
- AXDND1 (axonemal dynein light chain domain containing 1)
- IRF8 (interferon regulatory factor 8)
- AGTRAP (angiotensin II receptor associated protein)
- AP5S1 (adaptor related protein complex 5 subunit sigma 1)
- IZUMO3 (IZUMO family member 3)
- NANOS3 (nanos C2HC-type zinc finger 3)
- PCDHB2 (protocadherin beta 2)
- WBP2NL (WBP2 N-terminal like)
- TNR (tenascin R)
- TTC22 (tetratricopeptide repeat domain 22)
- CFAP47 (cilia and flagella associated protein 47)
- ACTN4 (actinin alpha 4)
- ZMYND15 (zinc finger MYND-type containing 15)
- COL17A1 (collagen type XVII alpha 1 chain)
- VWA3A (von Willebrand factor A domain containing 3A)
- RARA (retinoic acid receptor alpha)
- MB (myoglobin)
- NICN1 (nicolin 1, tubulin polyglutamylase complex subunit)
- MYL12B (myosin light chain 12B)
- INTS1 (integrator complex subunit 1)
- SHISA4 (shisa family member 4)
- THUMPD3 (THUMP domain 3 tRNA guanosine methyltransferase)
- DHTKD1 (dehydrogenase E1 and transketolase domain containing 1)
- CTSL (cathepsin L)
- RPL38 (ribosomal protein L38)
- CHMP2B (charged multivesicular body protein 2B)
- SNAP47 (synaptosome associated protein 47)
- BRICD5 (BRICHOS domain containing 5)
- MROH8 (maestro heat like repeat family member 8)
- ZNRF2 (zinc and ring finger 2)
- RPGR (retinitis pigmentosa GTPase regulator)
- HNRNPA3 (heterogeneous nuclear ribonucleoprotein A3)
- SLC3A1 (solute carrier family 3 member 1)
- EID2 (EP300 interacting inhibitor of differentiation 2)
- ZNF81 (zinc finger protein 81)
- XRCC5 (X-ray repair cross complementing 5)
- TBC1D8 (TBC1 domain family member 8)
- NPLOC4 (NPL4 homolog, ubiquitin recognition factor)
- GPS1 (G protein pathway suppressor 1)
- TMEM117 (transmembrane protein 117)
- SPIN4 (spindlin family member 4)
- PRRT4 (proline rich transmembrane protein 4)
- HDHD3 (haloacid dehalogenase like hydrolase domain containing 3)
- SERTAD2 (SERTA domain containing 2)
- NAP1L3 (nucleosome assembly protein 1 like 3)
- VSTM2A (V-set and transmembrane domain containing 2A)
- HIGD2A (HIG1 hypoxia inducible domain family member 2A)
- PIP4K2B (phosphatidylinositol-5-phosphate 4-kinase type 2 beta)
- PRICKLE1 (prickle planar cell polarity protein 1)
- ZMAT3 (zinc finger matrin-type 3)
- MMADHC (metabolism of cobalamin associated D)
- EXOSC9 (exosome component 9)
- EIF4E3 (eukaryotic translation initiation factor 4E family member 3)
- GPC5 (glypican 5)
- PCGF6 (polycomb group ring finger 6)
- TMEM256 (transmembrane protein 256)
- RCN1 (reticulocalbin 1)
- SLC20A2 (solute carrier family 20 member 2)
- POLE (DNA polymerase epsilon, catalytic subunit)
- TFAP2E (transcription factor AP-2 epsilon)
- CTSH (cathepsin H)
- GALNT12 (polypeptide N-acetylgalactosaminyltransferase 12)
- CES3 (carboxylesterase 3)
- HGSNAT (heparan-alpha-glucosaminide N-acetyltransferase)
- NAA16 (N-alpha-acetyltransferase 16, NatA auxiliary subunit)
- CARMIL1 (capping protein regulator and myosin 1 linker 1)
- DNAJC10 (DnaJ heat shock protein family (Hsp40) member C10)
- EMC8 (ER membrane protein complex subunit 8)
- GABARAPL1 (GABA type A receptor associated protein like 1)
- FRS3 (fibroblast growth factor receptor substrate 3)
- DUOX1 (dual oxidase 1)
- TTC29 (tetratricopeptide repeat domain 29)
- F11 (coagulation factor XI)
- FGF20 (fibroblast growth factor 20)
- FGF22 (fibroblast growth factor 22)
- ZNF780B (zinc finger protein 780B)
- DCTPP1 (dCTP pyrophosphatase 1)
- TLE2 (TLE family member 2, transcriptional corepressor)
- METTL27 (methyltransferase like 27)
- KCNAB2 (potassium voltage-gated channel subfamily A regulatory beta subunit 2)
- SEMA7A (semaphorin 7A (JohnMiltonHagen blood group))
- CRTC2 (CREB regulated transcription coactivator 2)
- SRFBP1 (serum response factor binding protein 1)
- RRM2B (ribonucleotide reductase regulatory TP53 inducible subunit M2B)
- TENT5A (terminal nucleotidyltransferase 5A)
- EPHA6 (EPH receptor A6)

Set: ZNF554
zinc finger protein 554.  (NCBI Entrez Gene Database, 115196)
